Set: BRD-K47238978
Species: Homo sapiens
Database: Harmonizome dataset LINCS L1000 CMAP Chemical Perturbation Consensus Signatures
Set type: small molecule perturbation
Association: gene-small molecule associations by differential expression of gene following small molecule perturbation
Measurement: gene expression by L1000 assay

Increased expression (242):
KCNJ3, PHB2, TFE3, CYP2A6, BMP8B, MEGF9, ANGPT1, ANKRD34C, TMEM39B, OTOR, GYPA, ZPR1, PPP1R11, FOXE1, RABIF, SAMHD1, KEL, LILRP2, NOL10, EMC1, ALDH3A2, HBD, MARCKSL1, MYL9, PARK7,
COTL1, RNF187, UBE2C, AP1M2, ABHD14A, YRDC, ILRUN, CA10, TNMD, PADI4, RRP8, MYBPH, ALAS2, XYLT1, LUZP1, KLF2, BIRC5, MAP3K20, ITGAL, DGKI, RAB1B, TUBD1, SH3GL2, CCL21, TATDN2,
FXR2, CUTA, CSF2, IPCEF1, CSRP1, NOVA1, S100A12, ARL2, HBBP1, RGS3, ECSIT, NID1, NUDT7, VIPAS39, STUB1, NPVF, FCN1, FAM110B, PUF60, RNPS1, CCDC88C, TADA3, FLT3, GPRC5D, TRPC3,
CORO2B, NACA4P, TRAT1, FGF12, GID4, PTTG1, PLEK2, EPHA7, IL1RAPL1, GPATCH3, TMEM115, MYO1F, ZNF174, PI3, GRWD1, DEXI, MLXIPL, EIF1, AAR2, GRK6, UGGT1, DRG2, ARPC4, IL24, STX8,
EIF3G, STIM1, FYN, NDRG3, CCT7, ZNF202, USP2, CNNM3, CRTAM, RPL23AP7, TES, RIT2, GTF2E2, EPB42, GRIA4, KCNJ12, DHPS, CNR1, KIT, PPP2R1A, SLC12A6, PITPNC1, LGALS2, RPIA, CERK,
HMGN2, ZNF154, APBB1IP, WDR1, PSG9, RBM14, CDC25A, MMP8, ST3GAL4, H2BC12, COX10, TAGLN, GPR18, MAGEC3, P2RY13, ZNF468, MPP3, SLC8A1, SNTG2, LSM14A, TRIM3, C1QTNF1, ZNF442, MEA1, DLGAP5,
H2AX, EPS15L1, EPPIN, RRN3, GNG11, NABP1, DCPS, CHST7, LEPR, ZKSCAN8, TBCE, GPR135, LCN2, NCDN, ZNF45, GFI1B, H1-6, AHSP, ACSS3, CEACAM8, SKIC2, TM9SF4, ACSM5, KLF1, SLC4A1,
GABRG3, EIF3L, MPG, TTC28, CBLB, ZNF391, OR6A2, SCAND1, EPB41L4A, SPRR3, CYP3A4, UCP1, RERGL, CYP7A1, EIF3I, USP48, NEFH, ZNF257, SLITRK3, RHOA, SCN1A, TMEM222, ACTR8, DOCK5, INSL3,
UBP1, DCTN5, ITGA1, FXN, TRMT5, FOXM1, LRRC47, NMT1, RCOR3, CD244, ZNF345, CADM3, RNASEH2B, EIF2D, ZNF287, CCNB1, MTMR12, PCDH12, FGF14, FST, PRKAB2, RPH3A, COX16, CEP295, SLC25A6,
SPTA1, OLFML2A, PAPPA2, GPR176, CTSG, SMIM7, TPSAB1, IL1RN, GSK3B, LMOD1, GSTM5, PPFIA4, MCF2, ZNF148, SNRPF, TAF5, EIF3D

Decreased expression (211):
VAMP7, LRRFIP1, MTUS1, MAN2B1, SMARCC1, PRSS12, CDK2, NUP93, PTPRR, PLEKHA1, RUFY2, NGRN, CHAF1B, ATP6V0B, IL13RA1, DAPK1, VPS54, SERINC5, FAM174B, SH3BP5, ARPC2, RAMP1, MFN1, INPP1, NOAZFP,
MMP11, MYRF, UPF3B, FBXW7, LRBA, DST, AP3B1, HPS5, UBE2A, TMEM134, BCL9, SLC31A2, PGRMC1, AMFR, DNAJC22, EMC2, SYNGR2, PIK3C2B, SLC38A1, PDE8A, RBMS1, UNC5B, EML4, PRKRA, ANXA4,
TM2D3, FGB, NEIL1, HOXC6, STX16, PDHX, KCNK1, HSD17B12, PON2, CIB1, TM4SF4, DUSP11, SMARCA5, ZNF654, PEX13, THOC2, HRK, ADPGK, ACVR1B, SHTN1, UGP2, CTDSPL, CHMP2B, CDK7, MAB21L4,
SIRPA, MYB, ZDHHC13, B3GNT3, GPR137B, CLK2, KLF6, RASAL1, IL1R1, USP4, SLC16A10, SSH3, RAB21, SEPTIN8, NOS1AP, ATXN3, EIF3E, LAD1, COPS8, BACH1, GORASP2, ANKZF1, RPL10, RUFY3, PER2,
EFNA3, ABCG1, ANKRA2, IDH2, RAI14, TIMM23, PDCD4, RPS26, SLC35E3, AGER, SEMA4A, TMED10, FMR1, UBE2V1, WDR91, MXD3, TPP2, ZDHHC11, TRPV6, HOXC4, ITGA10, MAFG, PCDHGB5, ARFGEF2, ARMCX3,
EPHB4, PTGER3, COL11A1, CYP3A5, SMARCC2, SGK2, PLEKHS1, ODAD2, ARIH1, WIF1, TMEM40, LIMK2, DOCK4, PAPSS1, THBS2, PTTG1IP, MBD1, FABP6, OCA2, KNTC1, PLXNB1, SLC35F6, PLD2, GAL3ST4, PMS1,
SCD, IFFO1, TIA1, ZC3H7A, LUC7L2, EPHB6, ZKSCAN1, CLMN, TGM5, SEC24B, OSBPL2, MMD, LPP, TFCP2L1, EGLN3, RNF13, FN1, INTS14, CHMP6, LINS1, PDIA5, HIBCH, UBXN7, HS3ST2, SFRP4,
SLC6A2, UEVLD, SLC25A5, GK3, YWHAB, CLUHP3, LRIG1, DUSP22, ZNF281, RAB40B, TBC1D8B, ANKLE2, BECN1, NCK1, GARRE1, FXYD3, FKBP1B, EPO, HOOK1, TMBIM1, IQSEC2, SAV1, CD80, SNAP23, SMO,
CHRNA5, RAPGEF5, PCSK5, PCSK6, XPC, GNAI2, KIAA0040, TMEM50A, ELOVL1, SDK2, MTMR4
